Organism: Homo sapiens
Source: Enrichr library L1000 Kinase and GPCR Perturbations
Set type: genes differentially expressed after knockdown, knockout, mutation or overexpression of the named gene
Resource: https://clue.io/

Up-regulated or higher (300):
ABCB8, ABCC8, ACACA, ACO1, ACOXL, ADAM3A, ADGRL1, ADM2, ADRA1D, AFF3, ALG13, ALK, ANAPC2, ANGEL2, ANKMY1, AP4S1, APOBR, ARFGAP1, ARHGAP28, ASB4, ASMT, ATP2B3, ATP6V1E1, ATP8A2, BICRA,
BMP3, BRD3, BRF2, C22orf31, CA7, CACNA1G, CACNB1, CAMK1G, CARF, CBLC, CC2D1A, CCAR2, CCDC106, CCHCR1, CDC42BPB, CDHR1, CDT1, CENPB, CENPT, CEP83, CFAP410, CFAP46, CHCHD3, CHML, CIAO1,
CLCC1, CNOT2, CNTNAP2, COL8A1, COPG1, CSF2, DBF4B, DCTN1, DGCR8, DNAJA3, DNAJC16, DNPEP, DVL2, ECE2, EDRF1, EHD3, EIF1B, ELAC1, ELF2, ELOB, ERI2, ERN1, ESRRB, EVL, EXOG,
FAM131B, FAM149B1, FAM168A, FASN, FASTKD3, FBXO21, FEZ2, FKBP15, FKBP1A, FNDC11, FOXD3, FSHR, GABRR2, GATAD1, GDPD5, GFM1, GID4, GNA11, GNRH2, GP5, GPR161, GPR75, GRM5, GTF2A2, GYPE,
H2AP, H2BC3, H3C6, HES2, HJURP, HSPA13, HTR1E, HTR7, IBA57, IFT140, IFT27, IKBKE, IL9, IMPG2, INSL3, INTS11, INTS13, INVS, JPH3, KANK3, KANSL3, KCNB2, KCND3, KCNIP1, KCNK10,
KIAA0408, KIF25-AS1, KIF5C, KLF17P1, KLHL1, KLHL12, KLHL35, LAMC3, LHX1, LOC100287590, LPCAT4, LPP, LZTR1, MAFG, MAGEB4, MAGIX, MAPKAPK5-AS1, MAPT, MC3R, MCHR1, MGAT5, MIEF1, MINDY2, MKRN3, MOSPD3,
MRPL57, MRPS15, MRTFA, MSI1, MTHFR, MTSS2, MYO16, NABP2, NAT9, NCOR1, NDUFAF3, NDUFAF5, NDUFB7, NECTIN1, NEUROG1, NHERF2, NINJ1, NIPAL3, NKX2-2, NLE1, NOL10, NOL3, NOL6, NOL9, NOP16,
NPBWR2, NRDE2, NTN1, NTNG1, NUPR1, OCLM, OR2F1, OTOF, OTUD7B, P2RX3, P2RX7, PAGR1, PAK1, PAX3, PCBP1, PCDH11X, PCDHA2, PCDHA6, PDE1C, PGAP3, PLCL2, PNPLA6, POLDIP3, POLR1F, POLR3F,
POU3F3, PSMD9, PURG, PVT1, QTGAL, RAB3GAP2, RAB9BP1, RAD21L1, RAD23A, RAPGEFL1, RBM4B, RC3H2, RECQL5, RFXAP, RGS16, RHAG, RHOT1, RIC8B, RIN3, RLN1, RNASE3, RNF126, RNF185, RPAP2, RPL29,
RPS14, RPS15, RPS28, RUFY1, SARDH, SEC24B, SENP6, SGCB, SH2B1, SLC17A4, SLC25A30, SLC2A4RG, SLC6A16, SLC9A3, SMAD6, SMG7-AS1, SMR3A, SMR3B, SNHG3, SNTB1, SNU13, SOD3, SPACA1, SPAG11A, SPATA31F2P,
SPIDR, SRGAP3, SSX2IP, STIMATE, SUMO2, TAS2R9, TBC1D10B, TBX1, TEDAR, TESK1, TFAP2B, TFB1M, TLK1, TMEM177, TMEM268, TMEM39A, TMOD3, TNIP3, TNK2, TNP2, TPD52L2, TRAPPC8, TRPS1, TSC1, TSPAN12,
TTI1, TUBGCP5, TXLNG, TXNDC9, UCN, UCP3, UROD, USP14, USP49, VPS11, YIPF2, ZC2HC1A, ZCCHC4, ZFHX2, ZFX, ZKSCAN4, ZNF214, ZNF215, ZNF263, ZNF480, ZNF623, ZNF667, ZNF768, ZNRD2, ZPR1P1

Down-regulated or lower (300):
ABCB11, ABCC1, ABT1, ADAM20, ADAM5, ADARB1, ALDOAP2, AMBRA1, AMIGO2, AMOT, AMPD3, APBA1, APH1B, APOLD1, APPBP2, ARIH1, ARMC6, ASCL3, ATP11A, ATP2C1, ATP8B2, AVPR1B, B3GALT1, B9D2, BCL9,
BCR, BDH2, BMP8B, BTC, C13ORF41, CAPN3, CASK, CBX2, CCDC30, CCDC33, CCL22, CCNB1, CCZ1B, CEBPB, CELF1, CEP170, CEP41, CFAP298, CFAP70, CHRNA2, CHRNA3, CIAPIN1, CKS2, CLDN18, CLDN4,
CLIC1, CMKLR2, CNGB3, CNR2, CNTLN, CRH, CROT, CRYBA2, CRYGC, CSN3, CST8, CYB561, CYLC1, CYP2C9, CYP3A4, DBH, DBNDD1, DCUN1D4, DDAH1, DENND1B, DKK1, DNAAF1, DNAAF5, DNAJA4, DOCK5,
DPAGT1, DRC4, DYSF, E2F3, EBLN2, EDC3, EED, EGFR, EML1, ENTPD3, ERBB3, EXT2, FAM186A, FGF23, FMO4, FNDC3B, FRS3, GATA3, GCN1, GDF2, GDF5, GGA3, GH1, GIMAP6, GML,
GNAS, GNLY, GOLGA8G, GOLT1B, GPR173, GPRC5B, GRB10, GSTM5, GTPBP10, H4C4, HARS2, HDAC3, HDGFL3, HGFAC, HIVEP3, HPRT1, HSD17B14, ID2B, IER3, IFNA10, IHH, IKBKG, IKZF2, IL19, INPP1,
IPO4, KCNE1, KIFC1, KIR3DL3, KLK15, KRT18, KRT38, LARGE1, LGALS4, LIMK1, LINC01558, LINC03124, LOC100131510, LOC100506571, MACROH2A1, MAEA, MAK, MAP2K1, MARCHF5, MARCO, MBP, MCF2L, MGC2752, MMP27, MORF4L1,
MS4A5, MST1R, MTHFD1, MTRF1L, MYCNOS, MYO1B, N4BP1, NAGLU, NCOA3, NDUFA13, NDUFA9, NDUFV1, NETO2, NOP14, NPFFR1, NPTX2, NR1D2, NRAS, NRG1, NUCB2, NXT1, OLR1, OPA1, OR12D2, OR3A1,
OR5I1, P2RX6, P2RY4, PABPC4, PADI1, PAICS, PAK4, PARP16, PDE4DIP, PFKFB1, PFKM, PHIP, PIK3C3, PJA1, PLCG1, PLEKHA5, PLEKHG3, PLEKHM2, PLIN2, PLXNA1, PMCHL1, PML, PNLIPRP1, PNLIPRP2, PNMA2,
POLA1, POLR3D, PPP1CA, PRC1, PRDM16, PRLR, PROZ, PTPRK, PUF60, QTMAN, RAB5A, RAB8B, RCN3, RECK, REG1CP, RFPL3, RGCC, RGL2, RIPK4, RNASE1, RNF34, ROBO4, ROS1, RPL39L, RRAGA,
RUNX2, S1PR4, SAFB, SARS1, SCGB2A1, SDC1, SDF4, SEC31B, SENP2, SERPINE1, SH3YL1, SLC10A1, SLC18A1, SLC20A2, SLC25A16, SLC29A3, SLC30A10, SLC5A7, SLC6A2, SLC7A10, SLC7A5, SOX21, SRC, SRSF5, SRSF7,
SSX7, SZRD1, TBK1, TCEAL2, TCP10L3, TES, TET3, TFAM, THBS3, TIGD6, TIMM8A, TIMP1, TMEFF1, TNFRSF10C, TNR, TOR3A, TRAF6, TRAV8-3, TRIM46, TRIM48, TTK, TTLL7, TUBA1A, TUBB2A, TYW2,
UBR5, USP34, VAPB, VBP1, VGLL4, VIM, VN1R1, VPS53, WDHD1, WDR25, WDR48, WDR59, WLS, WT1-AS, YKT6, ZC3H13, ZCCHC10, ZDHHC13, ZFP64, ZNF200, ZNF358, ZNF419, ZNF592, ZNF606, ZNF695

Set: PIK3CG knockdown 96h HCC515
